# CPC017 A375 6H-ag-879-10.0

Organism: Homo sapiens
Source: Enrichr library LINCS L1000 Chem Pert
Set type: genes differentially expressed after treatment with a drug or compound
Resource: https://clue.io/

Up-regulated or higher (49):
- ADCY2 (adenylate cyclase 2)
- ADGRV1 (adhesion G protein-coupled receptor V1)
- ADH5 (alcohol dehydrogenase 5 (class III), chi polypeptide)
- AKAP13 (A-kinase anchoring protein 13)
- ALG8 (ALG8 alpha-1,3-glucosyltransferase)
- ASRGL1 (asparaginase and isoaspartyl peptidase 1)
- ATAD2 (ATPase family AAA domain containing 2)
- BAHCC1 (BAH domain and coiled-coil containing 1)
- C2CD5 (C2 calcium dependent domain containing 5)
- C5 (complement C5)
- CAV2 (caveolin 2)
- CBLL1 (Cbl proto-oncogene like 1)
- CCL25 (C-C motif chemokine ligand 25)
- CDHR1 (cadherin related family member 1)
- CDKN2D (cyclin dependent kinase inhibitor 2D)
- CNOT3 (CCR4-NOT transcription complex subunit 3)
- CNOT8 (CCR4-NOT transcription complex subunit 8)
- CTBP2 (C-terminal binding protein 2)
- CYP2W1 (cytochrome P450 family 2 subfamily W member 1)
- DBH (dopamine beta-hydroxylase)
- FAM107A (family with sequence similarity 107 member A)
- FERRY3 (FERRY endosomal RAB5 effector complex subunit 3)
- FLT1 (fms related receptor tyrosine kinase 1)
- FTSJ1 (FtsJ RNA 2'-O-methyltransferase 1)
- GULP1 (GULP PTB domain containing engulfment adaptor 1)
- GYS1 (glycogen synthase 1)
- HEY1 (hes related family bHLH transcription factor with YRPW motif 1)
- HSD17B11 (hydroxysteroid 17-beta dehydrogenase 11)
- IFI44L (interferon induced protein 44 like)
- IL22RA1 (interleukin 22 receptor subunit alpha 1)
- ITGA7 (integrin subunit alpha 7)
- KCNK5 (potassium two pore domain channel subfamily K member 5)
- KIF5C (kinesin family member 5C)
- LMO4 (LIM domain only 4)
- MAIP1 (matrix AAA peptidase interacting protein 1)
- MNAT1 (MNAT1 component of CDK activating kinase)
- MTERF3 (mitochondrial transcription termination factor 3)
- MYBL2 (MYB proto-oncogene like 2)
- PLP1 (proteolipid protein 1)
- PLS3 (plastin 3)
- PLXNA1 (plexin A1)
- RBM15B (RNA binding motif protein 15B)
- RFPL2 (ret finger protein like 2)
- RFX1 (regulatory factor X1)
- RPL18 (ribosomal protein L18)
- SMNDC1 (survival motor neuron domain containing 1)
- SNCA (synuclein alpha)
- THAP11 (THAP domain containing 11)
- UBQLN2 (ubiquilin 2)

Down-regulated or lower (35):
IPO9, IL16, GPRASP3, FEZ2, CANX, DNAJC1, BABAM2, EGFR, COPZ2, PHGDH, MYOZ2, HADHA, EPB41L1, NUP188, COL18A1, C6orf62, NR3C2, NR3C1, OXCT1, AMBN, GPNMB, ITCH, CYLD, AHNAK, COL2A1,
CCND3, ATXN1, CCDC33, EHD1, IFNGR1, FHL2, ADAP1, ARID3B, ADRA1A, DAXX
